Set: CPC020 VCAP 6H-westcort-10.0
Species: Homo sapiens
Database: Enrichr library LINCS L1000 Chem Pert
Set type: genes differentially expressed after treatment with a drug or compound
Resource: https://clue.io/

Up-regulated or higher (22):
- RETREG2 (reticulophagy regulator family member 2)
- ECEL1 (endothelin converting enzyme like 1)
- FRMPD1 (FERM and PDZ domain containing 1)
- CA12 (carbonic anhydrase 12)
- CXCR3 (C-X-C motif chemokine receptor 3)
- CDK10 (cyclin dependent kinase 10)
- DNAJC2 (DnaJ heat shock protein family (Hsp40) member C2)
- NOTCH1 (notch receptor 1)
- ARHGAP28 (Rho GTPase activating protein 28)
- AMZ2 (archaelysin family metallopeptidase 2)
- NAXD (NAD(P)HX dehydratase)
- CCHCR1 (coiled-coil alpha-helical rod protein 1)
- CASP2 (caspase 2)
- DSG2 (desmoglein 2)
- SPAG4 (sperm associated antigen 4)
- TMCO1 (transmembrane and coiled-coil domains 1)
- GNG5 (G protein subunit gamma 5)
- EIF2B3 (eukaryotic translation initiation factor 2B subunit gamma)
- CDC45 (cell division cycle 45)
- NPEPL1 (aminopeptidase like 1)
- ATP6V0C (ATPase H+ transporting V0 subunit c)
- HLA-DMA (major histocompatibility complex, class II, DM alpha)

Down-regulated or lower (7):
- HMBS (hydroxymethylbilane synthase)
- NPAS1 (neuronal PAS domain protein 1)
- PRPF18 (pre-mRNA processing factor 18)
- PSMD10 (proteasome 26S subunit, non-ATPase 10)
- RRP1B (ribosomal RNA processing 1B)
- TAPT1 (transmembrane anterior posterior transformation 1)
- TBC1D1 (TBC1 domain family member 1)
